Organism: Homo sapiens
Source: Enrichr library LINCS L1000 Chem Pert
Set type: genes differentially expressed after treatment with a drug or compound
Resource: https://clue.io/

Up-regulated or higher (20):
CENPN, CDC14B, BAHCC1, TMEM230, PTK2B, ATP8A1, FAM234B, VIPAS39, VPS26C, ITFG2, ALDH6A1, BAZ2A, CIB2, ARFRP1, RARB, LILRB3, MAPRE3, ARL2BP, FN1, ACAA2

Down-regulated or lower (20):
LDAH, LHCGR, ASAP2, HEMK1, MIA2, JPT2, ACVR1B, FRS2, GJA3, SNHG32, EZR, CLU, MTHFD2, CDC40, ENSA, EXOG, TARBP1, BZW1, GPX1, TNFRSF21

Gene list: CPC004 PC3 6H-inca-6-10.0
